Organism: Homo sapiens
Source: CM4AI KOLF21J CRISPRi Gene Perturbation Atlas, Harmonizome

Up-regulated genes (190):
AADACL4, ABITRAM, ACER2, ACKR2, ACOT12, ADGRF1, AGAP2, ALPK2, ANKK1, ANKRD55, ANKS4B, APBB1IP, AQP6, ASCL2, ASCL5, ATG12, ATP13A4, ATP2B3, BATF, BEST3, C11orf16, C11orf91, C16orf78, C22orf31, C7,
C7orf57, C8G, CABYR, CCN6, CCNI2, CCR4, CD163, CD300LG, CD69, CD84, CELA2A, CFAP99, CFHR1, CLDN14, CNTNAP4, COIL, CORO1C, CRYBA1, CST11, CTNND2, DGAT2, DGAT2L6, DNAJB14, EBLN1, EDAR,
EPGN, ERGIC2, FAM117A, FAM240A, FNDC9, FSHR, FXYD2, GAD2, GAL3ST2, GALNT16, GANC, GJA3, GLIPR1L2, GMFG, GNAQ, GPR143, GPR21, GZMM, H2AC11, HLA-DOA, HNF4A, IFNE, IGSF5, INO80B, IQGAP1,
ISG20L2, JSRP1, KCNA7, KCNAB2, KCNJ8, KLF17, KLHL6, LCN12, LGALS2, LHFPL7, LILRB3, LMOD2, LOC124906010, LRIT3, LRP11, LRRC27, LY86, LZTS3, MAB21L3, MAGEA10, MAGEA3, MAT2A, MDH1B, MORN5, MR1,
MRPS11, MSX2, MYF6, MYPN, NDUFA3, NHERF4, NMUR1, NPIPB8, NR0B1, NSMCE1, NT5C1B, NUTM2D, OR2J2, OR51I2, OR52A5, OR52E8, OR6B1, OR6F1, OR9A4, OSTN, P3R3URF, PABPC4, PADI1, PARP3, PAX4,
PCDHB8, PGAM4, PHF8, PINK1, PKP1, PLA2G6, PMCH, PRDM16, PRPF4, PSKH2, PSMC1, PTGFR, PTP4A1, PTPN7, REELD1, REN, RFTN2, RGCC, RGS9BP, RHAG, RNF166, RP1, RS1, SAA2, SCG2,
SCGN, SCN8A, SECISBP2L, SEMA3G, SENP7, SEPSECS, SERPINA11, SIGLEC16, SIM1, SLC6A4, SPAG6, SPAG8, SPINT4, SPIRE2, SPPL3, SSTR5, SSU72, STMN4, TAS2R5, TBXT, TCF21, TEKT5, TMCO1, TMEM198, TPPP3,
TRARG1, TRMT2B, TSPAN1, TSPAN19, TSPAN32, TUBGCP6, VEZF1, VGLL1, VTN, WRAP73, ZC3H12D, ZCCHC7, ZNF567, ZNF705A, ZNF804A

Silenced gene: SEMA6A
